KIT ACTIVEMUTANT HUMAN GSE17743 SAMPLE 1892
Homo sapiens, KEA3, kinase perturbations GEO library

Content: genes that change after a single kinase is perturbed (GEO study)

Genes (314):
ADA, ADAMTSL2, ADCY2, ADGRF5, ADGRL4, AHNAK, AK4, AK5, AKAP12, AKAP7, ALCAM, ANGPTL1, ANXA1, AOC3, APOD, ARAP3, ARHGAP29, ARHGEF26, ARL4A, ASTN1, ATP8A2, BCAT1, BLNK, BNIP3, CA13,
CADM1, CAVIN2, CCK, CCL15-CCL14, CCL8, CCN2, CCND1, CD36, CD55, CDH5, CDKN2A, CDKN2B, CEBPA, CENPW, CERCAM, CHL1, CKS2, CLEC14A, CLEC3B, CNTN1, CNTN4, COL12A1, COL14A1, COL18A1, COL4A1,
COL4A2, COL4A6, COL6A3, COLEC12, CRMP1, CRNDE, CSRNP3, CSRP2, CTBS, CTSZ, CXCR4, CYP3A7, CYP4X1, CYTIP, CYYR1, DCN, DKK3, DLK1, DNPEP, DOCK4, DPYSL3, DSC2, DSG2, ECM1, ECM2,
ECSCR, EDNRA, EDNRB, EGLN3, EGR2, ELAPOR2, EMCN, EMP2, EPB41L3, EPHA3, ERAP2, FABP4, FAM13C, FAM171B, FAM174B, FAM43A, FAT4, FBLN1, FKBP10, FLJ30901, FLJ35700, FLNB, FLT1, FN1, FNBP1L,
FNDC5, FOSL2, FRMD6, FSCN1, FXYD5, FZD2, GAA, GABRB3, GALNT17, GATA6, GCLM, GFRA1, GGH, GJC1, GPBAR1, GPD2, GPR158, GPRC5B, GRK3, GSTT1, GULP1, GUSBP11, HAND2-AS1, HEPH, HEY1,
HLA-DRB4, HMOX1, HS3ST3B1, HSD11B1, HSPB6, HSPG2, IGFBP2, IGFBP6, IGHM, IGKV1-5, IGLV2-11, IGLV2-23, IL1R1, IL7, INAFM1, ITGA5, JUN, KCNA1, KCNA2, KCNJ2, KCNJ8, KCNMB2, KCNN3, KDR, KIAA1217,
LAMA2, LAMC1, LOC100288985, LOC100506948, LOC100510495, LOC389831, LPAR1, LRP1, LRRC17, LRRC32, LRRN1, LTBP2, LYVE1, MAN1C1, MAN2A1, MAP1B, MAP3K5, MARCKSL1, MEOX2, METRNL, MFGE8, MMP11, MMRN2, MS4A4A, MSRB3,
MTCL1, MTUS1, MXRA5, MYO1B, NAMPT, NDNF, NECTIN3, NID2, NOTCH2, NPNT, NR1D2, NR4A1, NTN4, NUDT11, OAS2, OGN, OLFML3, PACC1, PALM, PCDH12, PCDH18, PCDHA2, PCDHB2, PDE10A, PDE1B,
PDE7B, PDGFC, PDGFD, PDK4, PDP1, PECAM1, PFKFB3, PGM2L1, PGR, PIP5K1B, PKIA, PLAG1, PLCB1, PLK2, PLOD1, PLOD2, PLP1, PLPP3, PLPPR4, PLTP, PLXDC2, PLXNC1, PMAIP1, PMP22, PNMA2,
PPM1E, PPM1L, PPP2R2C, PRKCA, PRKCB, PRR34-AS1, PRRX1, PTGS2, PTN, PTPRB, RAB27B, RALGPS2, RAPGEF5, RASIP1, REEP1, RERG, RGMA, RGS5, RHOU, RNASE1, RNASET2, ROBO4, RRAGD, RTN1, S100A10,
S1PR1, S1PR3, SCARA3, SERPINE2, SERPINI1, SFRP2, SGK1, SH3BP4, SHISA2, SLC16A1, SLC16A3, SLC7A8, SLFN11, SLIT3, SNAI2, SOCS3, SORL1, SOX6, SOX7, SPESP1, SPOCK1, SRPX, ST8SIA4, STAB1, STC1,
STEAP3, STON1, SULF1, SWAP70, SYNPO2, SYT1, SYT13, TANC1, TBC1D4, TEF, TENT5A, THBD, THBS4, TK1, TLR4, TM4SF1, TM4SF18, TMEM163, TMEM200C, TMOD1, TMTC1, TNFRSF1B, TRD, TRDV3, TSHZ3,
TSPAN7, TWIST1, USP53, USP54, VAV3, VLDLR, VSIG4, VWF, WNT5A, YPEL2, ZBTB16, ZDHHC2, ZNF711, ZNRF1
